Organism: Homo sapiens
Source: Harmonizome dataset LINCS L1000 CMAP Signatures of Differentially Expressed Genes for Small Molecules
Set type: small molecule perturbation
Association: gene-small molecule associations by differential expression of gene following small molecule perturbation
Measurement: gene expression by L1000 assay

Increased expression (92):
- 1060P11.3
- ABHD4 (abhydrolase domain containing 4, N-acyl phospholipase B)
- ADAMTS5 (ADAM metallopeptidase with thrombospondin type 1 motif 5)
- ATXN1 (ataxin 1)
- BIRC3 (baculoviral IAP repeat containing 3)
- BTG1 (BTG anti-proliferation factor 1)
- BTG2 (BTG anti-proliferation factor 2)
- CCL20 (C-C motif chemokine ligand 20)
- CCNG2 (cyclin G2)
- CD55 (CD55 molecule (Cromer blood group))
- CD99 (CD99 molecule (Xg blood group))
- CDKN1A (cyclin dependent kinase inhibitor 1A)
- CEMIP2 (cell migration inducing hyaluronidase 2)
- CLEC11A (C-type lectin domain containing 11A)
- CNOT4 (CCR4-NOT transcription complex subunit 4)
- CST3 (cystatin C)
- CSTA (cystatin A)
- CTNNA1 (catenin alpha 1)
- CXCL13 (C-X-C motif chemokine ligand 13)
- CXCL3 (C-X-C motif chemokine ligand 3)
- CYP1B1 (cytochrome P450 family 1 subfamily B member 1)
- DDIT4 (DNA damage inducible transcript 4)
- DUSP6 (dual specificity phosphatase 6)
- ECM2 (extracellular matrix protein 2)
- EGR1 (early growth response 1)
- EGR3 (early growth response 3)
- F13A1 (coagulation factor XIII A chain)
- F5 (coagulation factor V)
- GAGE3
- GPATCH8 (G-patch domain containing 8)
- GRB14 (growth factor receptor bound protein 14)
- GRN (granulin precursor)
- HERPUD1 (homocysteine inducible ER protein with ubiquitin like domain 1)
- HLA-DQA1 (major histocompatibility complex, class II, DQ alpha 1)
- HMOX1 (heme oxygenase 1)
- HOXC6 (homeobox C6)
- IER3 (immediate early response 3)
- IRF1 (interferon regulatory factor 1)
- ITGA10 (integrin subunit alpha 10)
- JUNB (JunB proto-oncogene, AP-1 transcription factor subunit)
- KLF4 (KLF transcription factor 4)
- KLF9 (KLF transcription factor 9)
- KLHL21 (kelch like family member 21)
- LRP10 (LDL receptor related protein 10)
- LTBP3 (latent transforming growth factor beta binding protein 3)
- LTF (lactotransferrin)
- MAN1A1 (mannosidase alpha class 1A member 1)
- MAN2B1 (mannosidase alpha class 2B member 1)
- MAP4K4 (mitogen-activated protein kinase kinase kinase kinase 4)
- MAPKAPK2 (MAPK activated protein kinase 2)
- MARCKS (myristoylated alanine rich protein kinase C substrate)
- MEF2C (myocyte enhancer factor 2C)
- MIR22HG (MIR22 host gene)
- MKNK2 (MAPK interacting serine/threonine kinase 2)
- MMP9 (matrix metallopeptidase 9)
- MSX1 (msh homeobox 1)
- NAT1 (N-acetyltransferase 1)
- NEDD4L (NEDD4 like E3 ubiquitin protein ligase)
- NFKB1 (nuclear factor kappa B subunit 1)
- NFKBIA (NFKB inhibitor alpha)
- ODC1 (ornithine decarboxylase 1)
- PAN2 (poly(A) specific ribonuclease subunit PAN2)
- PER1 (period circadian regulator 1)
- RELB (RELB proto-oncogene, NF-kB subunit)
- RNF167 (ring finger protein 167)
- ROBO1 (roundabout guidance receptor 1)
- SAT1 (spermidine/spermine N1-acetyltransferase 1)
- SCGB2A2 (secretoglobin family 2A member 2)
- SELENOP (selenoprotein P)
- SELL (selectin L)
- SERPINA1 (serpin family A member 1)
- SERPINI1 (serpin family I member 1)
- SLC39A14 (solute carrier family 39 member 14)
- SOX4 (SRY-box transcription factor 4)
- SOX9 (SRY-box transcription factor 9)
- SPAG9 (sperm associated antigen 9)
- SQSTM1 (sequestosome 1)
- STAT1 (signal transducer and activator of transcription 1)
- STEAP1 (STEAP family member 1)
- STK38L (serine/threonine kinase 38 like)
- STX1A (syntaxin 1A)
- TCIM (transcriptional and immune response regulator)
- TJP2 (tight junction protein 2)
- TMEM45A (transmembrane protein 45A)
- TNFAIP6 (TNF alpha induced protein 6)
- TNFRSF10B (TNF receptor superfamily member 10b)
- TNIP1 (TNFAIP3 interacting protein 1)
- TUBB2A (tubulin beta 2A class IIa)
- VCAM1 (vascular cell adhesion molecule 1)
- VGLL4 (vestigial like family member 4)
- YBX3 (Y-box binding protein 3)
- ZFP36L2 (ZFP36 like 2 zinc finger CCCH-type)

Decreased expression (47):
AKR1B1 AKR1C3 BAHCC1 CASP1 CDH1 COL1A2 DKK3 ELN ENC1 FABP1 FAM107A FBLN1 FHL1 FOXF1 FOXF2 H1-2 HSP90AA1 HSPD1 IGFBP7 IL7R KRT13 KRT19 LBH MAOA MBP
MGLL MID1 MN1 MYBL1 NME4 OLFM4 OXTR P2RX5 PLLP PPP1R3C PRKAG2 PSG5 PTPRC QPRT RAB25 RBM34 RND3 SKP2 TIMELESS TOMM20 TYRP1 WNT5A

Gene list: BRD-A15079084_phorbol-12-myristate-13-acetate (PMA)_TYKNU_6.0_h_10.0_um
